Organism: Homo sapiens
Source: Harmonizome dataset CMAP Signatures of Differentially Expressed Genes for Small Molecules
Set type: small molecule perturbation
Association: gene-small molecule associations by differential expression of gene following small molecule perturbation
Measurement: gene expression by microarray

Increased expression (97):
APOC4 PRDM14 COX6A2 ANP32A-IT1 CFHR2 MEAK7 NR5A2 LAMA4 MIER2 LAIR1 CYP2C9 DSTYK FAS CYBB ETV6 SLC4A7 TP53I11 DNAI4 KCNAB1 IREB2 ECE1 SPHK2 RAD51B USP53 HSD17B6
ZNF440 CDKAL1 ECM2 CCNK ANXA10 ICAM4 UBR4 MEFV NCALD KCNH2 SYCP2 SCN4A FAIM2 PPP2R1B SEMA4A HSPA6 MEOX1 CEP41 NFKBIB HTR1F STEAP4 RALGPS1 ATF7IP MYL12A VPS37A
TTLL3 SAMD4A ZC2HC1C ZBTB33 TRIM29 CDKN2B PIK3R3 SUZ12P1 HUWE1 FGFR1 TONSL ATXN7L1 STAT3 BEGAIN GSPT1 CSF1 ZNF652 ABCG4 GLB1L F13A1 MMP3 INKA2 GPLD1 KRTAP2-4 SPTAN1
PRR5 MIOS AGT PHF3 PPP1R14D SORBS2 RGS6 SORBS1 AKAP5 ARMCX1 ESRRG ZNF41 PGK1 MATCAP2 FBXO31 FBXO21 CCDC71 TMEM144 PTPRR RPLP2 PIPOX PRB3

Decreased expression (97):
- SCAI (suppressor of cancer cell invasion)
- IFT54 (intraflagellar transport 54)
- TNFSF12 (TNF superfamily member 12)
- PPDPF (pancreatic progenitor cell differentiation and proliferation factor)
- CEBPA (CCAAT enhancer binding protein alpha)
- TRAF2 (TNF receptor associated factor 2)
- FAM50B (family with sequence similarity 50 member B)
- ERO1B (endoplasmic reticulum oxidoreductase 1 beta)
- HOXA1 (homeobox A1)
- BAHD1 (bromo adjacent homology domain containing 1)
- MYOZ3 (myozenin 3)
- FSTL3 (follistatin like 3)
- SIRT6 (sirtuin 6)
- OR1D2 (olfactory receptor family 1 subfamily D member 2)
- CD82 (CD82 molecule)
- CAMTA2 (calmodulin binding transcription activator 2)
- AXIN1 (axin 1)
- OR7E156P (olfactory receptor family 7 subfamily E member 156 pseudogene)
- MXRA8 (matrix remodeling associated 8)
- PCDHA9 (protocadherin alpha 9)
- COQ6 (coenzyme Q6, monooxygenase)
- AURKC (aurora kinase C)
- EXOC6B (exocyst complex component 6B)
- SCN9A (sodium voltage-gated channel alpha subunit 9)
- C1QTNF1 (C1q and TNF related 1)
- TNRC6B (trinucleotide repeat containing adaptor 6B)
- TRANK1 (tetratricopeptide repeat and ankyrin repeat containing 1)
- INPPL1 (inositol polyphosphate phosphatase like 1)
- DDX54 (DEAD-box helicase 54)
- DNM1 (dynamin 1)
- CCNO (cyclin O)
- EPN3 (epsin 3)
- GNG7 (G protein subunit gamma 7)
- SLC2A8 (solute carrier family 2 member 8)
- DBNDD1 (dysbindin domain containing 1)
- GMPR (guanosine monophosphate reductase)
- SSBP3 (single stranded DNA binding protein 3)
- PLEKHG6 (pleckstrin homology and RhoGEF domain containing G6)
- DNAJC28 (DnaJ heat shock protein family (Hsp40) member C28)
- ABCA7 (ATP binding cassette subfamily A member 7)
- RNF122 (ring finger protein 122)
- HIVEP3 (HIVEP zinc finger 3)
- SMUG1 (single-strand-selective monofunctional uracil-DNA glycosylase 1)
- UNC119 (unc-119 lipid binding chaperone)
- BTBD18 (BTB domain containing 18)
- BIK (BCL2 interacting killer)
- SLC16A10 (solute carrier family 16 member 10)
- HSD17B2 (hydroxysteroid 17-beta dehydrogenase 2)
- H4C5 (H4 clustered histone 5)
- DNAL4 (dynein axonemal light chain 4)
- MON1B (MON1 vesicular trafficking associated B)
- CRY2 (cryptochrome circadian regulator 2)
- ZNF76 (zinc finger protein 76)
- PIP5K1C (phosphatidylinositol-4-phosphate 5-kinase type 1 gamma)
- CCL27 (C-C motif chemokine ligand 27)
- PCSK7 (proprotein convertase subtilisin/kexin type 7)
- PEX26 (peroxisomal biogenesis factor 26)
- CPEB1 (cytoplasmic polyadenylation element binding protein 1)
- IL1RAPL2 (interleukin 1 receptor accessory protein like 2)
- SDC3 (syndecan 3)
- GAS2 (growth arrest specific 2)
- SLC12A9 (solute carrier family 12 member 9)
- ZC3H3 (zinc finger CCCH-type containing 3)
- LOC257152
- SLC46A3 (solute carrier family 46 member 3)
- ATG10 (autophagy related 10)
- CD101 (CD101 molecule)
- ZNF629 (zinc finger protein 629)
- SLC44A1 (solute carrier family 44 member 1)
- SEC61A2 (SEC61 translocon subunit alpha 2)
- NOL6 (nucleolar protein 6)
- GMEB1 (glucocorticoid modulatory element binding protein 1)
- GPR39 (G protein-coupled receptor 39)
- METRN (meteorin, glial cell differentiation regulator)
- ADGRB2 (adhesion G protein-coupled receptor B2)
- TELO2 (telomere maintenance 2)
- ZNF667 (zinc finger protein 667)
- RPRM (reprimo, TP53 dependent G2 arrest mediator homolog)
- ZNF668 (zinc finger protein 668)
- CORO1A (coronin 1A)
- USP20 (ubiquitin specific peptidase 20)
- HAMP (hepcidin antimicrobial peptide)
- OLFML2A (olfactomedin like 2A)
- KRT86 (keratin 86)
- SLC22A14 (solute carrier family 22 member 14)
- TRPV6 (transient receptor potential cation channel subfamily V member 6)
- RNF2 (ring finger protein 2)
- XDH (xanthine dehydrogenase)
- APBB1 (amyloid beta precursor protein binding family B member 1)
- NPHS2 (NPHS2 stomatin family member, podocin)
- POLR1HASP (POLR1H antisense, pseudogene)
- IFI6 (interferon alpha inducible protein 6)
- LOC202181
- LPAR3 (lysophosphatidic acid receptor 3)
- DAGLA (diacylglycerol lipase alpha)
- LIMD2 (LIM domain containing 2)
- PTPN18 (protein tyrosine phosphatase non-receptor type 18)

Set: diperodon-4498
